Estriol
Homo sapiens, Enrichr library LINCS L1000 Chem Pert Consensus Sigs

Set type: genes differentially expressed after treatment with a drug or compound
Resource: https://maayanlab.cloud/sigcom-lincs/#/Download

Up-regulated or higher (248):
ABCA2, ABCA3, ADCY9, ADGRL2, AHNAK2, AKAP8, ARHGAP17, ARHGAP19, ARHGAP29, ASAP2, ASRGL1, ATP8B1, AURKA, AURKB, BMS1, BNC2, BPIFA1, C1QA, C2CD5, C7, CA12, CALML3, CALML5, CAPN3, CBX5,
CCNF, CDC25A, CDC42BPA, CDC45, CEACAM5, CELSR1, CELSR2, CHD1L, CHD4, CHD8, CHL1, CIT, CITED1, CLEC11A, CLIC5, COG2, COG7, COL5A2, CRABP1, CREB3L2, CRYBG3, CTBP1, CTNND1, CTSG, CXCL9,
DARS2, DBF4, DCUN1D4, DDHD2, DDX39A, DDX42, DEFB1, DEGS1, DLK1, DNA2, DNAAF5, DPY19L1, DSG1, DTL, EIF1AY, EIF4G1, ELANE, EPS8L1, ESR1, ESRRG, FABP5, FANCL, FBXO21, FGA, FLRT3,
FMO2, FOXM1, FRMD4B, FUS, FUT1, FXYD6, GABRE, GALC, GATM, GBP1, GINS1, GINS2, GOLGA8H, GPM6B, GREB1, GRIA2, GRWD1, GTSE1, GYG1, HAL, HEATR1, HIRIP3, HLTF, HOPX, HOXC4,
HOXC6, HTRA1, IARS2, INAVA, ISLR, ITPRID2, JPT2, KCTD12, KDM5D, KIF15, KIF18B, KIF1A, KIF20B, KLHDC10, KLK10, KLK11, KLK6, KLK7, KLK8, KRT1, KRT2, LAMP5, LGALS1, LPL, LRRC37A3,
MAF, MAST2, MATN2, MCM10, MCM2, MCM3AP, MCM5, MCM6, MCM7, MEIS2, MKI67, MSLN, MSMB, MTHFD1, MTR, MUC16, MUC5B, MYOF, MYRF, NAV3, NCALD, NCAPD3, NCAPH, NEFH, NELL2,
NES, NFATC3, NKG7, NMT1, NOP56, NPIPB3, NPR3, NPTX2, NR2F2, NR2F6, NRP1, NSF, NVL, PAEP, PAPSS2, PBX1, PCCB, PDGFD, PDZD2, PEG3, PER2, PHKG2, PLK1, PODXL, PPFIBP1,
PRIM1, PRR11, PRSS21, PSRC1, PTN, PTPRN2, PUF60, QKI, RAPGEF5, RASIP1, RBBP8, RBM15, RBM26, RET, RFX5, RGS2, RNASE1, RNASE3, RNF125, RPIA, RPRD2, RPS4Y1, RRBP1, RUFY3, RUSC1,
S100P, SCGB1D2, SCGB2A1, SERPINB2, SETBP1, SIRAL2, SLC39A8, SLC75A1, SLCO1B3, SLF2, SLPI, SPAG5, SPARCL1, SPATS2L, SRGN, SRRT, SUCLG2, SUPV3L1, SUV39H1, TACSTD2, TARP, TCAF1, TCF4, TCTA, TGM2,
TIMELESS, TLE4, TMEM164, TNNT1, TRIM29, TRIP13, TRRAP, TTN, TTYH1, TUBA3D, TYRP1, UBR7, USP13, WASL, WWTR1, XPNPEP1, XRCC2, YLPM1, ZBED2, ZBTB20, ZNF512B, ZNF532, ZW10

Down-regulated or lower (248):
ABCC4, ABHD3, ABHD4, ACBD3, ACKR1, ADAM12, ADM, AK4, AKR1B10, AKR1C1, AKR1C2, AKR1C3, ALOX5, APOA1, ASAH1, ASNS, ASPH, ASPN, AZGP1, BAD, BAG2, BEX4, BIRC3, BSG, C1RL,
CA2, CACNA1A, CCN3, CCNG2, CCR7, CD2, CD48, CD52, CD55, CD59, CDKN1A, CEMIP, CFB, CHI3L2, CHIC2, CHMP6, CHN2, CHPT1, CHST2, CITED2, CLGN, CLIC2, CNN3, CPVL, CREB1,
CRISPLD2, CST1, CTSZ, CXCL2, CXCL3, CXCL8, CYB5A, CYBA, CYP1B1, DCPH1, DDIT4, DEFA5, DEFA6, DEPP1, DHDDS, DSE, DSP, DUSP5, DYNLT1, E2F2, EFHD1, EIF5A, ELL2, ELOVL5, ERAP1,
ETNPPL, EVI2A, F13A1, F2RL1, F5, FABP1, FABP6, FADS3, FGF2, FHL1, FNDC3B, FTH1, FUCA1, FUT9, GADD45A, GCH1, GCHFR, GCLC, GDF15, GEM, GFPT2, GGH, GLRX, GLUL, GMDS,
GPER1, GPX2, GRAMD2B, GREM1, HACD1, HLA-B, HMOX1, ID3, IER3, IFITM1, IFITM2, IFRD2, IL11, IL27RA, IL6, IL7R, ISCA1, ISG20, ITGA6, ITK, KLF2, KLRB1, KMO, KRAS, KRT18,
KRT19, KRT20, KRT7, KYNU, LEF1, LGALS4, LOX, LPIN2, LTB, LTBP3, LTF, LY96, MAN2A1, MAP1LC3B, MAPK13, MAT2B, MAX, MGAT4B, MICAL2, MMP12, MMP3, MOB4, MOXD1, MSMO1, MT1G,
MXI1, NAMPT, NAT1, NEU1, NINJ1, NPC1, NQO1, NQO2, NUSAP1, OLFM4, PBXIP1, PCK2, PDCD10, PERP, PGD, PHF11, PIP5K1B, PLA2G2A, PLAC8, PLEKHB1, PLPP2, PMAIP1, PRKACB, PTGS2, QPCT,
R3HDM4, RAD23B, RALA, RASGRP1, RCAN1, REEP5, RELB, RNF14, ROBO1, RPL36AL, RUBCNL, S100A2, SCN3A, SELENOT, SELL, SERP1, SERPINA1, SERPINA3, SERPINE2, SESN1, SGCE, SLC15A2, SLC1A1, SLC26A3, SLC31A1,
SLC38A1, SLC39A14, SLC3A2, SLC44A4, SLC7A11, SNAP23, SOD2, SPINK1, SPINK4, SPINT2, SQSTM1, ST18, STC1, STOM, SULT1A1, SULT1C2, TCEAL9, TFPI, TGIF1, TIPARP, TLR4, TMEM158, TMT1A, TNC, TNFAIP8,
TNFRSF11B, TNIK, TNIP1, TNXB, TOB1, TPD52L1, TRIM22, TSC22D3, TUBB2A, TXNDC9, TXNIP, TXNRD1, UBE2H, UCHL1, VCAN, VEGFC, WTAP, YIF1A, YIPF5, YIPF6, YPEL5, ZBTB18, ZNF91
